# C20ORF194

Organism: Homo sapiens
Source: Enrichr library LINCS L1000 CRISPR KO Consensus Sigs
Set type: genes differentially expressed after knockdown, knockout, mutation or overexpression of the named gene
Resource: https://maayanlab.cloud/sigcom-lincs/#/Download

Up-regulated or higher (246):
ADGRG2, ADIRF, AHNAK2, ALDH3B2, ALDOB, ALOX5, AMOTL2, AOC1, AOPEP, ARG1, ARHGAP6, ASNS, ASS1, ATP1A2, ATP5ME, ATXN7L3B, BCAT1, BDNF, BIRC3, BMP4, BMP7, BST2, C7, CA2, CALB1,
CALCA, CALCB, CALML5, CAV1, CCNG1, CD36, CDCA4, CDKN1C, CDSN, CEACAM5, CEMIP, CFB, CFI, CHAC1, CLEC2B, CLGN, CLU, COCH, COL15A1, COL18A1, COL1A2, CPOX, CSGALNACT1, CST1, CTH,
CXCL1, CXCL14, CYBA, DCHS1, DEFB1, DEFB4A, DES, DKK1, DLD, DLK1, DSC1, DSG1, EDNRB, EEF1A2, EGR1, EGR3, ELF1, ELOVL4, EPS8L1, ERAP2, ERBIN, F2RL1, F3, FA2H, FBXO11,
FBXO21, FBXO5, FGF9, FGFR1, FLG, FLNC, FLRT3, FSTL1, GAP43, GATM, GLCE, GMPR, GNAI1, GPM6B, GPR37, GULP1, GYPC, HAL, HBB, HELLS, HERC5, HOXB6, HOXB7, HOXC6, HSDL2,
HSPA2, HSPB1, HSPB8, ID1, ID4, IFI6, IFIT1, IFIT3, IFITM1, IFITM2, IGF2BP3, IL1R1, ISG15, ITGA6, ITGB3, KIF18A, KIF23, KLK10, KLK11, KLK6, KLK7, KLK8, KRT1, KRT2, KRT20,
LAMP5, LCE2B, LCN2, LEF1, LGALS3BP, LRRFIP1, LRRN3, LSM5, LYPD1, MAT2A, MATN2, MDK, MECOM, MGLL, MID1IP1, MKNK2, MMD, MMP3, MMRN1, MOAP1, MSLN, MVP, MX1, MX2, MYRF,
NEFH, NEFM, NELL2, NID1, NID2, NMI, NMU, NPTX2, NPY, NR4A2, NSG1, NTS, NUDT4, OAS1, OAZ1, OLFM1, OLFM4, OLFML3, OPHN1, OSR2, PCDH9, PDZK1IP1, PF4, PKIA, PLA2G2A,
PLK1, PLP1, PPBP, PRDX2, PSAT1, PSMD4, PSPH, PTCH1, PTGS1, QPRT, RBP1, REG1A, RELN, RHOF, RNASET2, RNF167, RPS27L, RRS1, S100A12, S100P, SARAF, SCG2, SCUBE2, SEMA3A, SEMA3B,
SERINC5, SERPINB4, SERPINB9, SLC1A1, SLC30A1, SLC35G2, SLC3A1, SLC7A1, SMC1A, SNAP23, SNCA, SORD, SOX17, SPC25, SPINK1, SPON2, SST, STAT3, STMN2, STXBP2, SYBU, SYT1, TAC1, TCF7, TCN1,
TCTN2, TFF1, TFPI2, TGFBR2, TM4SF4, TM7SF2, TMBIM4, TMBIM6, TMEFF1, TMSB15A, TMX4, TOB1, TPBG, TPPP3, TSPAN8, TUBB2B, TXNIP, TYRP1, UQCRC2, XK, ZNF160

Down-regulated or lower (244):
TM4SF1, GSAP, CADM1, PHLDA2, SLC24A3, HIRA, ATP13A3, GNAS, SULF1, BAMBI, PROM1, GUCY1A1, POSTN, ADAM12, TFEC, AQP8, DRAM1, NFIL3, CDK14, CCR5, STK38L, SFTPA2, DMXL2, NOTCH3, ITCH,
DIPK1A, PEA15, RPS6KC1, VAV3, CTSZ, CPSF4, MAOA, PSME4, CX3CL1, CCND2, RAP1GDS1, DUSP2, KRT18, FTH1, RAI14, STX12, GRAMD2B, KIFAP3, BASP1, TIMP3, GALNT1, CCN5, IPO13, PLAUR, PALLD,
SFN, GZMA, LPXN, ARHGAP25, FXYD6, CTSK, EFHD1, SDC2, WASL, ADAMDEC1, LAMC2, FUCA1, LOXL1, CLDN8, GPNMB, CXCL13, PTPRD, HTRA1, KRT6A, CES1, DSC2, KYNU, TPSAB1, FABP7, FN1,
MN1, KRT6B, GCLC, CD9, PLEK2, S100A14, MXRA7, MAP7, CALM3, MAPK6, GSDME, OGA, CXCL10, KRT5, STK26, TPD52, CDC20, GZMK, KLF9, IDO1, COPS7A, SMYD3, KRT81, RARRES1, NPRL2,
SPTAN1, ADARB1, RAB20, ATRN, CAPG, GNA11, NDRG2, ZBED2, CXCL9, RALA, C1QA, UNC13B, ANKRD36, CCL5, RANBP1, NECAP1, SHB, ASPN, VTCN1, SNAI2, MAGEA6, NUPR1, CUL2, HOMER3, SUGCT,
IL1RN, COL7A1, KRT15, GLUL, SFTPD, NFKBIB, PDE4DIP, SLC20A1, TP63, ADO, LTBP2, INHBA, SEMA3C, DOCK4, ATN1, SFRP4, MAGEA3, ADGRF5, PEG10, SORT1, IRF6, TSPAN7, SMAD7, MYO1B, PFN2,
WBP2, PFKP, NPC2, JMJD6, LGALS2, NELFCD, CD84, SCPEP1, SIK1, KHNYN, FOSL2, IDI1, MLF2, UAP1, NUAK1, CD59, POLI, TES, S100A8, PLA2G7, CREB3L2, IGSF3, LIMCH1, WDR7, PCDH17,
KCNN4, LDOC1, IGSF6, NOP2, PTHLH, ISLR, HPGDS, DEPP1, ELN, TPSB2, AMIGO2, INTS6, ATP2C1, SLC15A2, NOP53, COMMD3, ATP6V1D, TCF4, FAP, MMP9, KRT17, CENPU, NOTCH2, SLC5A6, KLHL24,
KRT7, MSMB, ELF5, RASSF4, TSPAN4, ACSL3, CSTA, ACAT2, S100A2, SIRPA, EDEM3, FCER1G, SLAMF8, ENO2, PTK2, SETBP1, MFAP5, SPHK1, MICAL2, UCK2, COL4A6, SPOCK1, ITGAE, KMO, TNFAIP3,
TASP1, KRT14, RFC5, SPRED2, GLS, SFTPB, G6PD, LTF, AGO3, MBD2, CEBPD, KRT19, PSMF1, FASN, CCL19, CRELD2, RNPS1, ASPH, TEX2
